BRD-K04696500
Homo sapiens, Harmonizome dataset LINCS L1000 CMAP Chemical Perturbation Consensus Signatures

Set type: small molecule perturbation
Association: gene-small molecule associations by differential expression of gene following small molecule perturbation
Measurement: gene expression by L1000 assay

Increased expression (11):
SHROOM2, ANXA9, ZNF217, SELENBP1, MYO5A, UBFD1, PRAMEF12, TCHH, TIMELESS, ITGA4, PPP1R13B

Decreased expression (21):
RBM34, CRK, EIF3H, ACD, HOXA2, NOX3, FBXO11, AVP, SYCP1, NDUFAF7, KYAT1, CDKL2, PRMT8, DIPK1A, NMRK1, CNGA1, PPEF2, LRAT, TRIM2, RSL1D1, HOXA5
